Set: Ketoprofen-4 mg/kg in Corn Oil-Rat-Kidney-5d
Species: Rattus norvegicus
Database: Enrichr library DrugMatrix
Set type: genes differentially expressed in rat or human cells and tissues after a compound
Resource: https://ntp.niehs.nih.gov/drugmatrix/

Up-regulated or higher (316):
Fcgrt, Ccn2, Ndufb7, Churc1, Itpa, Upp1, Akr1b15, Alad, Hnrnpk, Ldha, Acaa1b, Pex11a, Rbm39, RGD1564906, Prph, Adtrp, Bola1, RT1-DMb, Kctd1, Mmp11, Eif4a1, Slc27a2, Gnpnat1, Plrg1, Rnaset2,
Gnmt, Tmed10, Gstp1, Ezr, Itm2c, Gpx2, Polr2g, Mrpl11, Jade1, Gripap1, Apoe, Tmed9, Nedd4l, Adh1c, C1qa, Pitpnb, Ephx1, Prps1, Cr1l, Serpina3n, Polr2f, Comt, Txn1, Tmed7, Cfl1,
Rbp1, Rps8, Prim2, St3gal6, Clns1a, Atp6v1f, Psme1, Cxcl1, Use1, Glyatl2, Acads, Npc2, Nme2, Mrpl15, Snx5, Ctsl, Rps20, Sult1a1, C1qb, Rpl12, Tsc22d3, Cox7b, Fcgr3a, Lyz2, Tmem14c,
Dusp11, Cebpd, Acsl3, Txndc12, Ran, Psmc5, Ptcd3, Aif1, Clec4a3, Acadvl, Rps11, Exosc4, Mgmt, Odc1, Tmed2, Pck1, Fhl1, Prodh1, Psma1, Lcn2, Lmbrd1, Rps19, Defb1, Atp5mf, Klk1b3,
Psma6, Acta2, Tbca, Spp1, Urod, Mtarc2, Ldhal1, Rpl21, Wfdc2, Cox7a2l, Chd1l, Etnk1, Nme1, Spcs3, Sptlc1, Lgals3, Enpep, RGD1565157, Ndufb8, Gpx3, Nit2, Alas2, Havcr1, Rpl10, Bri3,
Rsl1d1, Ube2b, Tob2, Ostf1, Ugp2, Rbis, Ccl2, Eif2s2, Rheb, Arf5, Pnp, Ankrd13c, Eci3, Rps17, Decr1, Rps15, Atp5po, Macroh2a1, Luc7l2, Retsat, Ndufv2, Psmd5, Dnajc15, Haus7, Gstm1, Gsta3,
Rexo2, Stat3, Ipo7, Thnsl2, Hadhb, Prdx2, Rack1, Sar1b, Cyp2e1, Prodh2, Psma4, Cyb5b, Gpr27, Cisd3, Rpl32, Sat2, Anxa1, Ctss, Acsl1, Snrpel1, Mrpl28, Fmc1, Acaa2, Gamt, Mgp,
Trappc6a, Cp, Resf1, Unc50, Ybx3, Pfdn5, Chrac1, Uqcrh, C5h1orf210, Ibsp, Kdelr2, Pla1a, Rpl6, Sub1, Hspe1, Sod2, Gchfr, Psmb3, Cldn3, Gda, Rbm8a, Top2b, Cubn, Slc31a2, Tmem82,
Rab5a, Selenof, Rpl23, Pdcd6ip, Eps8, Hsd17b10, Shmt2, Dstn, Eif4e, Bex3, Rab17, Psmc1, Acadl, Emc3, Atp5mc1, Eif3h, Rpl29, Uqcrc2, Irak1, Klc4, Vps29, Eif2s1, Nat8f3, Cope, Rpl39,
Prdx1, Tmem252, Slc25a4, S100a9, Ces1c, Slc22a12, Mdh2, Gsta2, Fmo5, Rpl10a, Grpel1, Vim, Irf7, Cib1, Fkbp5, Usp2, Ephx2, Gmfg, Arfgap3, Ccl6, Acox1, Acp5, Rps3a, Upb1, Jtb,
Rps6, Bsg, Psmd6, Fuca1, Mlycd, Ndufb10, Me1, Bzw2, LOC120101643, Rps5, Rraga, Rps10, Atp5mc2, Pnpla2, Psma5, Acadm, Pbld1, Txnip, Fgl2, G6pc1, Cxcl11, Alox15, Pdrg1, Calm2, Spp2,
Timm10, Rab3ip, Plat, Tyrobp, Khdc4, Dab2ip, Rpsa, Serpina10, Fahd2a, Xylb, Fh, Ctsd, Trappc2, Timm13, Cept1, Fbxw5, Vnn1, C1qc, Nupr1, Psmb7, Sec11a, Ren, Gclm, Pnpt1, Cd63,
Sod1, Ltap1, Herpud1, Nudt7, Srgn, Slc22a1, Crot, Atp5pb, Rpl35a, C1h11orf58, Acsl4, Mgst1, Son, RGD1561181, Prap1

Down-regulated or lower (284):
Aadat, Abhd14b, Abhd17c, Acsm2, Acss2, Acy1, Adora3, Adss2, Agxt2, Ak3, Akr1a1, Akr7a3, Aldh6a1, Ankmy2, Ankrd10, Anp32e, Anpep, Apcs, Apoo, Arf4, Arid2, Arl2bp, Aspa, Atf3, Atp5f1a,
Atp5f1c, Atp5f1d, Atp5mc3, Atp6ap2, Atp6v0e2, Atp6v1a, Atp6v1c1, Atrnl1, Bach1, Banf1, Bckdk, Bgn, Bkgd, Bmal1, Bnip3l, Btf3, Btg2, C13h1orf115, C18h18orf32, Calb1, Calml4, Canx, Ccni, Cd74, Cela1,
Cisd1, Clcn1, Clp1, Clta, Cltc, Cmpk1, Cndp1, Cnpy3, Coa5, Col4a1, Col4a5, Col6a3, Cops9, Cpeb4, Crtap, Cryz, Cstb, Ctdsp1, Cth, Cul3, Cuta, Cxcl12, Cxxc5, Cycs, Dcn,
Dcxr, Ddx6, Degs1, Dgkg, Dhtkd1, Dio1, Dpp4, Dpp7, Dpys, Dram2, Dusp2, Dusp7, Echs1, Egf, Eif4g2, Eif5, Eln, Elovl1, Entpd4, Epcam, Ermp1, Espn, F3, Fam20c, Fbln5,
Fbp1, Fbxo9, Fhl2, Fos, Fth1, Furin, Fxyd2, G0s2, Gabarap, Gal, Galnt11, Gatm, Gbe1, Gc, Gclc, Gdi2, Ggh, Glb1, Glod5, Glul, Grhpr, Gstt3, Gucy1b2, H1f0, Haao,
Hao2, Hbs1l, Hcfc1r1, Hdac6, HIST1H4B, Hmga2, Hnmt, Hsbp1, Hspa8, Iah1, Id2, Id3, Igfbp5, Igsf11, Immt, Inmt, Kank1, Kcna2, Kgd4, Kiaa1191, Krt7, Lactb2, Lamp1, Lamtor1, Larp4b,
Lman1, LOC100910973, LOC302085, LOC690109, Lrpap1, Ltbp4, Mag, Manba, Manbal, Marchf6, Mbd3, Mcee, Micos10, Mpc1, Mpp1, Mrfap1, Mrpl16, Mrpl41, Mrpl43, Mrps24, Mrps25, Mrps5, Msrb1, Ndufs7, Nid2,
Nit1, Nnt, Nr2f2, Nr2f6, Nrep, Nudt4, Oplah, Osgin1, Pabir1, Pacc1, Pah, Papss1, Park7, Pcbp1, Pcca, Pebp1, Pecr, Pet100, Pgap6, Pkig, Plau, Plekha1, Ppp1r1b, Prelid1, Prkar2a,
Prkra, Proc, Prxl2b, Psat1, Psph, Pth2r, PTHR1, Pts, Pttg1ip, Pyroxd2, Rab11b, Rab29, Rab5if, Rab6a, Rbpms2, Rhot1, Rnf10, Rnf130, Rnf5, RT1-Da, Rtl8a, Scnm1, Scoc, Sdhb, Sdhd,
Selenop, Septin4, Serp1, Sert1, Sertad1, Sf3b2, Slc16a1, Slc17a5, Slc22a2, Slc25a36, Slc35b3, Slc37a4, Slc3a1, Slc4a4, Slc7a12, Slco1a1, Snw1, Snx3, Sostdc1, Sparc, Spats2, Spon1, Srrm2, Srsf5, Stmn1,
Sult1c2a, Dst, Sumo3, Sypl1, Tagln, Taldo1, Tceal8, Tff3, Tgm2, Thada, Tmem183a, Tmem256, Tmem50b, Tmem51, Tnfsf12, Tpcn1, Tpt1, Trir, Tsc22d1, Tsen34, Tspan3, Tuba1b, Tubb4b, Ube2z, Ubl3,
Umod, Vps36, Vps51, Wbp2, Wdr83os, Wsb2, Zfand6, Zfp36l1, Zfx
